# GSE159893 2 V 0 GENISTEIN HUMAN

Organism: Homo sapiens
Source: Enrichr library RummaGEO DrugPerturbations 2025
Set type: genes differentially expressed after treatment with a drug or compound
Resource: https://rummageo.com/

Up-regulated or higher (1092):
ZNF224, PCTP, CFH, CEBPG, TCAIM, NXF1, AASS, STRN, TEP1, TUB, MTBP, EFNB1, TCEAL9, GOLM2, SMC5, AMT, ALG10B, CREBZF, JMJD7, ZNF696, RNF146, UMAD1, ATG4C, CEP83, DOP1A,
LUC7L3, LRRIQ3, RPAP2, SEPSECS, RWDD2A, FAM219B, SNAP25, FAM171B, LYRM9, BOD1L1, PKN2, TRIP11, RPL17-C18orf32, MAP3K7, FAM111B, ZNF322, VPS13C, FAM161B, LYSMD4, NUGGC, TMEM267, TTC31, ANKRD35, CLDND1, CDC37L1,
SHOC2, HOMER2, IER5, USP47, WDR5B, FAM161A, TANK, FANCF, SRGAP2C, HMGCL, KPNA5, ZMYM1, DEMA1, FICD, TEFM, SPSB2, ADAM9, F8A1, PADI2, TAOK3, C19orf25, ZNF589, BTN2A2, CCSER2, P2RX4,
TGFBR1, SLC5A3, TTR, CDKL5, ACVR2A, ZNF66, MBLAC2, C6orf118, SNPH, TOP2B, PNISR, ZNF540, CHORDC1, DCPH1, SEMA6C, ABHD13, ZNF33B, PPIP5K2, OGT, G0S2, RANBP2, NKAP, RTL10, CRYBG3, DMXL2,
SDCCAG8, MPHOSPH8, ZNF33A, ABRAXAS2, SLC30A1, CCAR1, LYRM7, HOOK3, LCA5, TP53I3, CLHC1, UBR3, ZNF513, TTC21B, EDDM13, DMD, UTP23, CFAP70, LYRM2, OSBPL9, RAB3IP, FAM217B, VPS41, KAT6B, ZNF638,
C15orf40, AMDHD2, NIPSNAP3A, LARP7, FKBP14, SLC25A27, ZFAND4, TMOD2, PPM1E, TRIM2, TTC3, DCAF16, ARMCX2, POP5, C1orf74, ERGIC2, CHML, KBTBD8, GLB1L, SGCB, DDIAS, STAM2, RASSF6, ACADM, B9D1,
MAN1A2, CEP152, C11orf68, RTL5, SMIM29, DOP1B, FAM135A, MIXL1, SVIP, RALGAPA1, BRCA1, ZFYVE16, NINL, GOLGA8B, ANKRD12, CIRSR, KTN1, TBCK, CFAP263, RNF13, PRSS16, ERCC8, ADAM22, ZNF770, EEA1,
BRCA2, SAMD9, WDCP, GDAP1, SLF1, ARL5B, BBS10, RESF1, TBCCD1, FZD9, LACTB2, ZFAND1, MUC6, PHF20L1, CEP57L1, NADK2, GABRE, ZC3H13, ATP11B, CCDC39, DDI2, SLC30A6, CCDC82, FBXL7, ZNF718,
TRIM45, AP3M2, TUBE1, ZNF431, DRC8, TEDC2, CEP135, ARL5A, NEK2, TMEM167B, MYBL1, TDRKH, C5orf34, HELLS, CHAMP1, RPP25L, FAM149B1, INTU, MKLN1, ITGB3BP, HLF, PGM3, ZBED11, CEP120, ASB18,
CENPQ, NDST2, PTER, ZGRF1, NIPSNAP3B, R3HDM1, ALDH1L2, MTIF2, IFT56, SLC35F5, NOPCHAP1, ZNF397, DNAJB4, CCDC66, ARHGEF26, CTR9, CEP295, DORIP1, CCDC150, SFXN5, ESF1, CAMK4, RBM43, CRISPLD2, NUCB2,
PCLO, CHMP2B, ZFP14, BBS1, TMTC3, UACA, PRDM7, FPGT, EFCAB3, ZNF273, DYNLT3, CEP126, RXYLT1, TOR2A, ZKSCAN8, CWC27, ETFDH, RAB30, ARL14EP, EMC2, HAP1, RIMOC1, AGAP4, MPHOSPH10, STX16,
EFCAB7, PNPLA8, ASAH2B, DELE1, ASH2L, CNTNAP1, WFS1, CENPE, ZNF70, ZNF333, SHPRH, TOR1AIP1, BPHL, CCDC122, FBXW8, CEP57, VAMP2, FANCM, LYSMD3, DPY19L3, THAP6, FBXL4, CLCC1, TUT7, HOOK2,
BBS7, LARP6, FAM220A, ZNF823, INSL3, STARD5, EIF5B, CCDC18, SAXO2, LACTB, SETX, LNX1, TIGD2, SEC63, ZMYM6, HMGN5, SGO2, STX17, GMNC, TPR, GPR173, LRGUK, KANSL1, HS2ST1, RSPH3,
RHNO1, ENGASE, PCYOX1L, FAM234B, KIF15, ARVCF, RBAK-RBAKDN, TSNAX, B4GALT4, GOLIM4, CPLANE1, GK5, AKAP11, RSRP1, TAS2R4, MRNIP, RBM41, NBPF10, MED20, CCDC88A, CTBS, CHAC1, PPIG, PRSS48, VPS13A,
FBXO11, ABCA5, RNF141, TWSG1, MTERF3, CTSV, CNNM4, SUCO, SLC4A11, WDR27, ALG6, FGF22, RHOQ, GOLGA4, SESN3, ABRAXAS1, AHR, PGGT1B, IL17RB, RECQL, RPGRIP1L, TTBK2, ZNF717, USP53, LY96,
IGIP, SPC24, KIZ, DNAJC16, KCTD7, BORCS8, NUF2, CGN, SLC12A6, ZNF845, RABIF, USO1, ACER2, ARHGAP12, OGFRL1, FSIP2, TSLP, TWF1, DHFR2, TRIM68, C18orf54, PKHD1L1, AGGF1, XNDC1N, HSP90B1,
TAB3, NECTIN1, ZNF326, MBTPS2, SOCS4, EGFL7, TXNDC16, BBIP1, PHIP, ADD3, LNPEP, ZNF445, KDM1B, AKAP9, RAB8B, FAM227B, RAD52, TTC14, KRR1, PIGM, SLFN5, MLF1, SLC25A30, DYNC2LI1, KNL1,
KLHL2, CREB3L3, BIVM, FBXO3, KRT16, LRRC27, CMTR2, FANCL, GABBR1, AKTIP, CFAP65, SMC4, RHPN1, POTEM, MAP3K12, PREPL, TRIM36, ZNF644, MORN4, FAN1, OMA1, ENPP1, CSTF3, WDR89, LYST,
WDR19, PTPN6, RWDD3, ABHD10, LIFR, BMP8A, ARHGAP28, C21orf91, MUTYH, STT3B, ZNG1B, ISL2, ZNF721, ZBTB10, ZNF107, JMY, ST7L, TMEM184C, RNPC3, SAYSD1, PRP4K, CSGALNACT2, LRIF1, PMAIP1, CBX5,
C1GALT1, ZNF684, ETFRF1, ALOX12, TMEM47, SLC8B1, NPHP3, PRKAB2, PTGR2, GDPGP1, OSBPL6, CDK1, DENND4A, PRKAA1, RPUSD3, ODR4, MRPL42, SPAG16, CYB5R1, TCAF1, HOOK1, KLHL7, LMAN1, C1orf115, ZNF100,
FAM120AOS, KLHL28, CYP2U1, CBR4, ASDURF, CDKN2B, CAPN9, ZZZ3, ZMAT3, SENP8, ZNF875, FKBP3, CCPG1, GZF1, BRD10, VMP1, MAN2A1, CLDN12, IFTAP, ARID4B, CLBA1, KHDRBS3, HELZ2, CCDC186, UPF2,
CORO6, TYW3, TMEM129, POLR1F, DNAJC6, WDR91, KRABD5, CCDC15, SAXO6, JMJD1C, ATRX, ZKSCAN1, DMTF1, ARID4A, ZNF782, RNF170, APOBEC2, L3MBTL1, STXBP3, SCAF11, MTRES1, CSMD2, DPH5, PUS7L, UROS,
ZNF551, PLAGL1, HELQ, GVQW3, TTC19, BRIP1, UBLCP1, TMEM263, SMC3, FAR1, SREK1, SLC30A4, ALPK1, SNX22, THTPA, MICU2, SEC62, AGK, BBS4, CALN1, PTPN13, C17orf58, SNX2, ZNF519, SLC25A36,
OR1A1, SZT2, ATG16L2, RAB33B, KCNJ2, METTL1, GNPTAB, GRIPAP1, HERPUD1, SCAI, DST, RBM45, AP1G2, NANOS1, PEG10, TRPM4, SNAPC5, ABCC10, ANAPC4, SASS6, ING4, PTAR1, ZNF160, SCLT1, CEP162,
MGAT4A, MTERF4, MTX3, MED23, ZRSR2, ZNF280C, NKTR, CENPC, OBI1, LDLRAP1, SERINC5, NDUFA5, XPC, YTHDC2, ARMC1, LCORL, THOC2, ARHGAP5, SACS, AHI1, ZNF480, KNTC1, PCSK5, SCML1, BTNL9,
SLC6A14, DCXR, PSIP1, ARFRP1, FAM120B, NBPF8, POLI, ARMCX3, MIS18BP1, C4orf50, PEX2, PGBD2, DSCAM, CIRBP, PTCD2, CSNK1G3, STRIP2, ACBD4, FAHD2A, KIF3A, PRIM1, SRFBP1, CFAP44, POLE2, MON2,
HEATR5A, ETNPPL, NAPEPLD, CHURC1, RPAP3, RALGAPB, ZNF658, LNPK, PLPP6, TNFRSF19, PIGW, TSPYL2, ZNF493, ANO7, CCS, TBC1D8B, TECPR2, PNN, PMS1, PDCD4, ZNF260, SMARCA5, THEMIS2, KANTR, ZNF766,
TMEM167A, ZBTB37, ORC3, DDX60L, EDEM3, TMEM42, ZNF292, SERPINI1, BSN, AKR1B10, BEX2, HCFC2, FANCB, NTRK2, ACP2, ZNF571, ZFP62, SEL1L, RCBTB2, SPINK13, ICE2, JMJD7-PLA2G4B, SMC6, TRIM5, NPIPA8,
ARL13B, CCDC169, TMEM242, PHOSPHO2, MIA3, TLR6, KLHL3, MYSM1, MTERF1, TSTD1, SLC35A1, STK17A, TXNIP, C7orf25, ZBED5, NOL3, ASRGL1, PIK3R1, CALB1, GATM, MSANTD4, ZFP90, ACAD11, KIF20B, NUB1,
RMI1, KRIT1, SLC35A5, ATG2A, CRTAC1, HSDL1, GTF3C3, KIDINS220, ARRDC4, PPIL4, DNAJC13, C6orf89, DGAT1, CIP2A, SETD6, CNTRL, ZNF615, ZDHHC21, ACADSB, ZNF10, AARS1, N4BP2L2, DUS4L-BCAP29, NPL, PABPC1L,
C9orf72, ZRANB2, CD164, ZFYVE1, ZNF420, HPCAL4, ZC3H6, MPHOSPH9, SMUG1, TMEM175, DNAJC3, ACSL3, RGS17, SYNJ2BP, ARL6, ZNF800, OR4F3, SLC9A7, AASDH, IFIT1, FIGNL1, POLR2M, ADAM10, XRCC2, BDP1,
ERCC4, VPS39, ZBTB21, SSX3, WDHD1, CCDC90B, UGGT2, ASPM, FYTTD1, ZNF440, CHD9, TAX1BP1, FKBP1B, ZNF254, PMP2, MORN1, TERF1, NR1D2, DCP1B, MTM1, GJA3, LRTM3, WASHC4, CEP70, CEP350,
KLHL12, ATP10D, CYRIA, SKIC3, METAP1, RAPGEF6, ZNF302, NIN, PELI1, KITLG, LRRCC1, CHD6, ARV1, DAAM1, CCDC14, ARIH1, IFT80, ZNF23, LANCL1, DMXL1, BLOC1S5, ELK4, FGL2, PKIA, INPP4A,
ZNF780B, CALCOCO2, ZBED8, GOLGA6L10, NAA80, FBXL15, TBC1D31, ERICH6B, ITPR2, PIK3CA, SLC35A3, NPAT, PROC, OR2V1, NECTIN3, MCOLN3, ZNF197, ZNF780A, IFT74, PPP2R3A, MOSPD2, CRY2, CSRNP2, CIROP, ZNF28,
C2orf69, CCSAP, OR2M3, SCOC, ZNF594, PLGRKT, PCK2, C2CD5, DDX60, ZBTB26, ETV5, CNMD, EXOC8, AMY2B, RO60, MASTL, ESCO2, PDE4DIP, ARMC2, CADM3, PI4K2B, TRMT5, CEP19, LMBRD2, ANKRD26,
DSG2, NGFR, TMF1, ZNF697, SGPP1, VAMP4, UBN2, PPP1R21, ZNF81, RORA, VWDE, GORAB, DRC10, NBPF1, ZCCHC9, GNPDA2, FAM3C, ZNF141, LZTS3, EFL1, PPM1K, HIRIP3, HSPA12A, PLCG2, ELAC1,
C4orf33, HYCC1, CASP8AP2, NEDD1, INTS8, LTN1, PRODH, CENPS-CORT, LRRC8B, L2HGDH, RANBP6, SLK, KDM7A, CREB1, RB1CC1, MAP7D3, HSPA13, CCP110, CMTM1, LZTFL1, LRRIQ1, CENPF, ZNF37A, INSIG2, ATF7IP,
CLN8, MOB1B, FAM114A2, SERPINB1, SLC5A9, MNS1, TIA1, ETNK1, TRNT1, GALT, CFAP73, USP45, CYP2C18, ZNF701, TTPAL, METTL14, TUBA8, HEXD, CGGBP1, ZNF345, LGR4, ZNF12, BCLAF3, XPA, DGKQ,
SPTLC3, ARHGEF3, NIPBL, HEATR6, ULBP1, SCFD1, NAA40, CWF19L2, CABYR, HLA-E, TMED5, ZNF354A, GOLGA8A, SLC12A2, EXOC1, VAMP1, ABHD14B, ATAD5, CTC1, TEX15, CHTF8, ERLEC1, FBXW2, GPATCH2L, ZNF92,
FBXO15, JRKL, FBXO48, TMEM106B, ZNF655, ZDBF2, GIN1, METTL15, RPF1, RETSAT, FBXO22, CAPRIN2, ADCK5, ZNF623, PPM1B, ERO1B, CLSPN, LRATD2, KIAA0586, HES6, H3C13, ZNF449, SPTAN1, RBL2, ZNF674,
ZNF26, PRSS37, DNAJB14, DDIT3, GCC2, CYP20A1, TRIM52, ZNF91, CFAP300, CSAD, GOLGA6L9, ZFC3H1, RASA2, TMEM177, STK17B, ATP2B1, ZNF234, ZNF396, ATM, SSB, ELMOD2, CCDC112, BBS12, RAD17, NOAZFP,
ZNF518A, PCMTD2, SLC25A4, PACRGL, XRRA1, SPIN3, PRMT2, ZNF146, ADCY5, THAP5, GEMIN8, SPEF2, MCM8, HTATSF1, SLC13A3, TEX9, ZNF84, RICTOR, FAM8A1, INPP5J, PABIR1, MT1G, IFT88, USP25, PLEKHH2,
CDH10, MINDY2, TRPV1, TXNRD3, EFCAB13, CDCA7L, PHF3, PNRC2, PJA2, GLCE, ACACB, PRPF39, TAF5, PUDP, ERMAP, RFPL1, SRSF11, WDR11, FSD1L, ZNF616, ZNF713, SEPTIN10, FRA10AC1, SLC4A7, ZNF83,
ACAP2, CAPN5, ALMS1, ZNF774, NIT1, GOLGB1, NUDT12, ZNF441, TLCD5, DTWD1, TATDN1, PIGF, PCM1, HERC1, DDX50, ZNF181, FBF1

Down-regulated or lower (1639):
SLC35C1, HHEX, ALDH18A1, INPP1, KDM2A, BCL7B, FBXL17, YTHDF2, FMNL3, EBNA1BP2, SLC2A1, SETD5, ELAC2, UBC, MIURF, CHCHD3, MAP4K4, ADPGK, TSPAN14, MRTO4, SLC39A1, RNF11, WDR82, EGLN1, NABP2,
BZW2, KIR2DL5A, DUSP7, SRSF8, ARID3A, RBM42, NOP2, FGD1, SURF4, IKBKB, EGLN2, ANKRD37, PARN, MAP4, NFS1, DROSHA, KCMF1, BID, CCT2, TNS3, PATL1, DCAF1, TRRAP, GPATCH3, MAD2L2,
DAND5, CDC25A, PARP16, PTPRJ, RPL7L1, ANKRD16, TRIAP1, C1QBP, BANF1, CYTH1, PDPK1, PRAC2, SIPA1L1, MAP3K4, TUSC2, GNAO1, MFSD11, AURKA, ATAD3A, GPR183, ZFP64, HTRA2, NSMCE4A, GET3, PFAS,
RNASE3, PPP2R5A, SLC24A1, TBL2, POLR2H, E2F2, SOCS3, PPP4R1, RAB38, LMNB2, DDX41, AK2, PPAN-P2RY11, SRSF4, RBM15, SF1, SCFD2, AKT2, AP5B1, TRIM32, HNRNPM, AKR1B1, DENND6A, FDPS, NOP14,
GART, TMEM97, VCP, BRI3BP, OR6J1, DERL1, TBC1D25, BAK1, GNL1, NOB1, CD276, TATDN2, EGFR, GAL3ST3, MPG, SZRD1, TRIM27, DDX24, ANXA2, MAGEA6, CELSR1, BYSL, FOLR2, FOXJ3, DNAJC11,
SYNCRIP, HSPA1L, CTBP2, FAF1, RBP3, PLEKHA2, SF3B4, COPS7B, CORO7-PAM16, BRD1, SPHK2, NECAP2, HSPB8, RACGAP1, YY1, PHF13, DDX39A, DIAPH1, BCAR3, NOLC1, PDSS2, RPIA, PHTF1, KLHDC3, CS,
SNRPD2, ZNF692, TBC1D9B, ILF2, CSK, TMEM43, PDP2, PRC1, EIF4A1, YWHAE, SMAD3, BCL7A, SYNJ2, GLRX3, KDM2B, SRCAP, NOTCH2, DSTN, NAPSA, FTSJ3, CAMK1D, PCSK1, TSPO, STIP1, PRR11,
TIMM50, THAP4, E2F6, EXOSC7, PCGF1, SLC25A13, GAL3ST1, SECTM1, RTN4IP1, MRFAP1, RAB5IF, ANKRD54, MTCH1, ASPNAT, DHX30, SLC7A6, CIAPIN1, PTGES3, NCS1, TCF20, SCO2, CHD6, SAMD1, MRPL14, POM121,
MAP2K5, PKN2, SRSF3, MAPK14, MED27, ZNF787, MRPL4, PDE3A, STRN3, PSMB7, DDX56, SRRM2, AHRR, ESRP2, POLDIP3, SOX18, EGLN3, TACC3, HDAC4, KCNN4, LRRC41, LIAS, IFRD2, GNG5, MYO19,
NUP210, TAOK2, MGST2, HMGB3, VPS72, DIO2, UBE2D2, ALPP, HNRNPAB, INTS2, AAR2, ARL2, ANKRD13D, VN1R1, PPP4C, PHAF1, CCDC163, PRSS12, METTL13, FSCN1, MUS81, CYP1B1, PPP1R3G, TMEM140, CNTROB,
WDR74, TOX4, ARMH3, HDAC3, LRP5, ALYREF, BAG1, REXO1, SND1, PSME3, PTPN14, TRIP6, GNL3L, POLR1A, SLC25A17, ZNRF3, TIAL1, USP40, RRP7A, LSM11, LSM2, NARS2, HADH, SH3GL1, RPUSD4,
KPNA6, POLRMT, ESS2, PRPF8, ZNF236, FAAP24, ANKRD44, GAS1, BFAR, CFAP45, CLPB, POGZ, KARS1, CCAR2, IST1, RNASE7, SLC3A2, NEK6, QNG1, SPINDOC, DPP9, MLLT10, CDK12, EIF4G1, TANC2,
CHD8, PCBP2, RELA, METTL16, TMEM44, LRRC47, NUP205, PCDHB16, MAGI1, LRRC42, E4F1, PRR3, KCNK1, ARHGAP35, NKRF, SAP30BP, CHMP1A, TIMM10, SET, SNRNP200, TRIP12, SLC25A5, HOXD9, ATIC, DOHH,
ZBTB44, ZNF317, SPNS1, DVL1, FOSL2, POLR3D, NDE1, SLC25A12, ZYG11A, ABCF1, ZC3H7B, FAM53B, USP36, E2F3, ADCK2, NSD1, NOL12, ZNF668, S100A8, CCT4, GRSF1, PSMG3, POM121C, MRPS7, CHERP,
ARHGEF7, PTGFRN, BCOR, PIR, UBE2Q1, TNFRSF10A, NSDHL, LTBR, TRUB2, MYO1G, LETM1, XPO5, DHX15, IDH3G, ZGPAT, CDC123, ANKRD27, TSSC4, MN1, WDR18, SIVA1, TNFSF13, CCT7, ZBTB4, PGAM5,
PRRC2A, WDR55, DCPS, IP6K1, ELOVL1, LSM1, MAEA, RTCB, COLEC12, KCNJ12, ARPC1B, CRKL, ZNF35, TYMS, CLASP2, ALKBH2, CHST6, ATP6V1H, WNT3, ADNP, TRA2B, BTBD3, STK4, MFN2, SH3PXD2A,
MYBBP1A, KCNQ1, SLC22A3, FARSA, MAPKAP1, MRPS17, PSMB5, TPST1, PHLPP1, UBE2I, ASB1, DLX4, SNRNP25, IGFBP4, NEURL1B, PSMD11, LHFPL2, KLF11, MTHFD1, DOCK1, SHC3, COMMD5, TIMM29, AFAP1, DHX37,
TSKU, EIF4ENIF1, WIPF2, ANKLE2, LOC102724428, ZNF282, CDK4, USP32, ZNF592, DLX1, TM4SF1, GTF3C1, TLN1, GPRC5C, HDAC1, NAB2, MAD2L1BP, GLIS2, GMEB1, ADNP2, RHOG, CLNS1A, APBB3, BKGD, ABCC1,
GPAT4, PAGR1, NDUFV1, HPCAL1, REEP4, PDE2A, HMGCR, TUBA1C, SLC25A44, EPHB4, POLR3K, MRPL45, SRSF1, PKN3, TMED7-TICAM2, PTTG1IP, MCRS1, HEG1, PHF23, ARPC5L, PLK1, PPP2CA, NCR3LG1, ANXA11, PHLPP2,
MCM5, PRMT7, KLF13, TBC1D14, PSMD5, MINAR1, ACOT7, IGF1R, SF3A1, KMT2B, DHX35, FAM174C, NHP2, SLC39A7, FBXO7, RAI1, SLC25A3, AP1G1, RRP36, COA8, SBNO2, VEGFC, DNAJC14, MCM3AP, DAZAP1,
MRPS34, MRPS5, PA2G4, PFKP, SARM1, SRSF7, ZNF672, CSNK2A2, EEF2, PPP2R1A, TMTC2, DDB1, TUBGCP2, CBX2, WDR76, RBFOX2, GALNT2, ARHGAP31, RFWD3, MED18, TXN2, DCBLD1, CHAF1A, CCND3, SINHCAF,
NCOA3, DCTN4, ST3GAL2, YWHAG, SMYD5, STOML2, SFMBT1, GPR75-ASB3, MLXIPL, MACROH2A1, AKR1C2, MTMR12, DNM2, CGAS, ZNF609, SARS1, ARHGAP17, CASK, MED12, UBE2R2, LNP1, CELF1, PUF60, SLC25A23, PSMB2,
CPSF7, WDR59, ATP6V0D1, ZFR, SASH1, AFG3L2, SIX2, AGFG1, CCDC86, PAICS, PHF8, PFKFB3, NELFCD, GBX2, NINJ2, CTNNA1, INF2, ARHGAP32, LAMTOR5, CYB5B, NUDC, ILK, TOE1, AKAP1, SLC5A6,
PITPNB, RANGAP1, CNOT3, PLAUR, BRAT1, ZFHX3, HOXB3, EIF1AD, TIMM23, XRN2, DDX23, ZNF142, PHB2, PTPN1, RAB5C, ARPC2, AFG2B, PHGDH, C19orf53, TCF7L1, HMOX1, SFPQ, TSFM, NSD2, DDX19A,
SNX3, FOXM1, PINX1, DNAJB6, PIP4P1, CARMIL1, KCND2, CTPS2, RABGGTA, LRP8, MRPL36, SHB, INSIG1, GLIS1, ACTR1A, C2CD2, EIF4E2, HM13, RNF4, ELOF1, MSMO1, PGAM4, KDM3B, TLK2, GTF2F1,
RNASEH1, RNF167, METTL2A, NGDN, CNOT11, CTDNEP1, SUMO2, SMPD4, IDH3B, SPAG5, UTP18, MRM3, FASTKD4, NSMAF, AHSA1, TPRA1, DHX38, CCNB2, EIF5AL1, B4GALNT1, COG7, NDUFA9, ALG3, PRMT5, TRMU,
HOXB4, HR, TMEM217, GEMIN5, USF2, EBF1, RPS19BP1, ILKAP, VDAC1, LDHAL6B, TTC9C, CDK16, CYP51A1, PTRHD1, CHST14, YLPM1, MSI2, IMP4, PHF19, ATXN1, CUEDC1, TOMM70, TRPC4AP, PRPSAP1, GTF2IRD1,
SLC43A3, ITPA, UQCRFS1, OCIAD2, TRAF3, TCTN3, TRIM11, TDP1, GNB1, MRPL12, VAPB, POLGARF, CAMSAP1, THRAP3, CERK, FXR2, ARHGEF11, PHRF1, SMNDC1, USP24, PRDX1, HOXD11, USP7, ZNF276, CDK2,
PTPRA, RRS1, EIF3I, SPTBN2, IFT140, TRABD2B, TOMM34, NOP9, DMBT1, PRKCD, ARIH2, VPS11, VAPA, HNRNPD, MRPS11, PPP2R2D, IRF2BPL, PTDSS1, WEE1, FIS1, LYPLA2, C19orf12, DDX28, ACKR3, GORASP2,
SDHC, IL24, PITX2, DHPS, TACC2, RAB8A, NUP98, INCENP, KEAP1, RAD51B, ABCD1, ZNFX1, FAM117B, NR1H2, SLC35F6, POLR2C, USP43, NME6, MON1A, UBE2E2, ANAPC15, MCMBP, SMTN, KRTAP11-1, CLTA,
XRCC6, FAHD1, HOXA11, HGS, POLR1D, COX5A, PRCC, ARF1, EXT1, TMEM127, YWHAB, KCTD5, PHACTR4, PES1, CXCR4, SLC39A4, LOC112694756, MTMR14, MTCL2, PRELID1, DLX6, KAT5, MAPKAPK2, SLC9D1, CDC42BPB,
ADAR, INTS3, KANK2, SSRP1, CARD16, ELF4, POFUT1, JMJD6, MON1B, TMEM11, DCAF7, RASA3, ITPKA, CD2BP2, UBE2G1, L3MBTL3, NPAS2, SVIL, SCAF4, RBMX, ASCC2, ICMT, MAP2K1, ALKBH3, ADORA2B,
TPGS2, BAIAP2L1, YKT6, VAMP8, ZFP91, ATCAY, JADE2, ATP6V0B, RBMS2, TLNRD1, PDCD6, TUBA1B, DNAAF1, FANCG, TNPO2, NMT1, ZDHHC5, KCNH8, IQCE, COLGALT1, NUTF2, BAD, ADD1, ECHS1, GFER,
ERAL1, VPS28, USP39, VGLL4, MRPL9, ZNF574, MREG, APEX1, ENG, BLMH, ITPKB, BAG3, ERBB2, ZNF410, MEIS2, SHMT1, PTPMT1, RNASE1, DNAJA2, GTF3C2, OIP5, RHEB, EOLA2, BEGAIN, NDUFAF5,
CCNY, CLN3, UBAP2L, MLKL, DDX19B, MROH6, MGAT5, TMEM165, CAPZB, RHOB, CCT5, TXNDC5, DCAF12, TMIE, MSN, SUV39H1, NAV1, ZC3H18, HOXA7, ARF6, KHDRBS1, LSM12, GAPDH, NUP93, AGAP1,
DDX49, RPRD1B, LAS1L, POP7, JARID2, CPT1A, TBC1D4, VPS26C, DFFA, LBP, TMEM62, L3MBTL2, INPPL1, CHRAC1, PPP1CA, RHOA, FRMD8, CDC25C, SNRPB, MCM7, TROAP, GUCD1, SEC24C, RTL6, UTP14A,
DHX34, CWF19L1, PPM1H, CLPTM1L, ENO1, USP22, GPR137, UBE2S, DHCR24, TLCD3A, MRPL3, AEN, HYAL3, SP2, AP4M1, GSK3B, MYD88, CHCHD6, AUP1, SNX5, SENP3, CAP1, CHSY3, UBL4A, ISG20L2,
PM20D1, PHF2, NFYC, MUC2, ASCC1, CNKSR3, SLC12A8, SAMSN1, TM9SF2, RCC1, GTF2E2, TGFBRAP1, ARHGDIA, RAB7A, RRP9, LDLR, SHISAL1, GNB1L, NACC2, U2AF1, ELAVL1, PLOD3, VPS37B, MBOAT1, EIF4H,
PPP6C, PLEKHG2, RNF216, NELFB, PPP5C, GRB2, RELT, NR2C2, GAPVD1, SQLE, WDR33, TFDP1, SEPHS1, CTDSP1, NR1I3, UXT, UFC1, TBCD, RNF126, TENT4A, U2AF2, PRDM11, B4GALT1, USP48, PABPC4,
DTNBP1, TMED9, TGFB2, ATOH8, C8orf58, IGF2BP1, RNF40, RIC8A, SART1, SSR2, EIF2B5, NOC2L, LRIG3, GTSE1, ASXL1, MTHFD1L, SON, SLC71A1, ABCF2, GRWD1, SPATA31H1, SLC38A5, DCTPP1, HNRNPA0, CDR2L,
ATAD3B, BRD9, SART3, PPIF, MRPL37, FAM32A, PPIB, RRP1B, AP2B1, YEATS2, TEAD4, TCOF1, ZNF263, GIPC1, KIF4A, CDC42SE1, DLST, GLP2R, NUP85, LUC7L2, RPL26L1, GTF3C4, MAFG, MBD5, TMEM248,
GTPBP3, YWHAZ, INO80C, EMG1, SMARCB1, BIN1, MUL1, VKORC1L1, GAK, CDK13, LMAN2L, GOLPH3, PRPF19, TPRG1L, RPRM, MTX1, WDR77, BRD2, MTA2, PAFAH1B2, PGK1, MCM3, NAA60, KDM5C, SCYL1,
EVA1C, RCE1, MAP3K21, COASY, ERC1, SNX11, DDX27, FAM168A, GNAL, NPLOC4, AZIN1, SDR39U1, TFG, NRF1, CLIC1, FST, MRPS2, SHC1, CCDC124, ATP6V0A2, WDR49, SPATS2, CCNE1, ARID1B, LSM7,
SH3D19, MRPL15, TIGD5, RAB1B, NUDT19, DHX16, SYT12, ZNF764, SLC20A1, MDC1, ZC3HC1, PSMD9, TOR1A, STARD10, COIL, EXD2, QRICH1, SACK1H, DDX11, KIFC1, SEC14L1, GNPDA1, DCTN5, EXT2, SGTA,
ARAP1, TUBA4B, LYN, PRPS1L1, PTDSS2, FADD, ATP2A2, MAU2, DNAJC17, ZBTB2, DHRSX, DBNDD2, TSHZ1, FBL, EXOC3, NIBAN2, PRKCA, VTA1, FZD8, CERS2, PICK1, CBX6, ACP4, PPP1R10, UBE2C,
VOPP1, ZSWIM5, PPIL1, ANKS1A, BOP1, SMAD2, RCCD1, TTC28, GCN1, HJURP, MRPL54, AP5Z1, SP8, HSP90AB1, GDE1, PKNOX1, HCCS, HOXC10, RBM20, PEX14, HOOK2, LONP2, ZNF689, BACE2, PCBP1,
TFIP11, KMT2D, NFKBIL1, KDM1A, COPA, ZC3H4, DVL3, CCDC137, MRRF, E2F4, WDR5, KIAA1671, ALKBH4, UTP6, CENPO, AMPD2, CCDC51, PRPF6, CCDC22, SEPTIN9, XRCC5, COA6, C1orf54, CBFB, PEX12,
TP73, VARS2, PRDX5, PRELID3A, ZNF746, TOMM40, POLR1H, PPP1R18, GMPS, KIF1C, ZFYVE26, FUCA2, ESPL1, TRIR, SACK1G, NDUFAB1, TMEM208, PAM16, NCAPD2, CSNK1D, SAMM50, RPUSD1, PRR5, SCARA3, TET3,
LTAP1, SMG7, POLR3A, RUNX3, PELO, PRKX, LARP1, SAFB, TAC4, TIMM22, AGO2, CUX1, TARBP2, CYFIP1, SF3A3, RNF26, POLE3, ACO1, INSR, RAD54L2, RBM10, RNASE12, HNRNPUL1, BCAP31, PDGFA,
METTL2B, SELENOH, TCF7L2, PTPN9, RASL10B, ZNF747, ATP5F1A, TRABD, MRPL40, PIP4K2B, MRPS15, OSBP2, WDR4, ASB6, RTF2, ACBD6, ARHGEF18, SQSTM1, SUPT4H1, EDC3, KRT23, LARS2, EIF6, AIFM1, CENPA,
WWP2, UCK2, CCNJL, EIF3C, DPH2, TWNK, TMEM183A, MSL1, ANKRD52, ATG101, MRPS18A, HSPA14, MLLT1, SCAMP4, C8orf33, SAE1, UBE4B, TRIM41, TRIP10, UBA1, PPY, DKC1, SUPV3L1, RNPS1, CUL7,
NUAK1, KIF20A, GEMIN4, DNAJB12, BIRC5, ILF3, MRPS16, NUP62, FEN1, WDR46, CCNB1, HNRNPC, CHD7, PWP1, CCNF, PHF5A, WBP11, DDX47, CYB5D1, PLIN3, MANBAL, RNF31, NUP88, FOXK2, PPM1G,
TLE4, EIF3B, EXOSC2, PRKAR2A, GPN1, AKAP8, SMARCD1, CBR1, CKAP4, TIMM17B, NLE1, ACTN1, SMG9, KPNA2, LRRC37B, NEUROG2, EP300, DDOST, XPO7, ERCC3, AOC2, UBE2J2, EDC4, GATA2, SUPT6H,
LIMD1, DNAAF5, YY1AP1, GATAD2A, URB2, SRSF2, MARK1, LIPG, DPYSL3, KIFC3, NME4, USP13, CTPS1, LRRC14, YBX2, KANSL2, MRPL30, TSC22D1, GNAZ, TLX3, SPTBN1, DCTD, MICOS10-NBL1, ELOA, UBAP1,
TOR4A, HTN3, PPM1F, BUD31, DENND1A, SLC1A1, CDC20, SLC35A4, TRIM8, C20orf96, KIF2C, STBD1, ZNF710, TRIM16, RAN, TMEM102, CDCA3, UQCC4, IL17RA, HARS1, ARMC6, TBC1D5, RNF7, TOMM6, NXT1,
YWHAH, VMA22, ARID1A, HMGCS1, OPA3, EZR, CNOT9, POMK, FGF11, TRAPPC3, TMEM115, TAMM41, SRRT, TXNL4A, KLF7, PTGES, ADSL, CTNNBL1, SNUPN, BST2, UBE2E3, ETF1, JPT2, SMAD1, BCL9L,
EIF3D, SNRNP40, NPEPPS, SRRM5, ITGB1BP1, WASF2, MRPL11, PDCD11, TKT, AOPEP, ARMC7, SEC13, KBTBD4, FAM171A1, LRRC8A, TAGLN2, DPEP2, PABPN1, MRPL44, YWHAQ, CREBBP, NUDT2, SMARCA4, POLR3H, MEX3A,
SRSF9, SNF8, NUP160, WNT7B, MAP1LC3BP1, EMC8, SF3B3, APH1A, ADRM1, UBE2N, CDYL, PBX3, DERPC, H3-3B, XPNPEP1, CSNK1G1, LY6K, AKIRIN1, DNAJB1, RPTOR, UHRF1, GEMIN7, SFMBT2, DOCK2, SLC25A15,
SUPT5H, OXA1L, PLEKHM2, CDCA8, DAZAP2, STK24, SLC10A3, EEF1AKMT1, IPPK, UBE2L3, WDR45B, RXRA, MRPL20, ATG13, PSRC1, PPRC1, SAMD4B, NUP155, GET4, KHSRP, RPP25, DNAJC8, RSPO3, TMED3, MYBL2,
RNF149, ADCY9, PIMREG, EIF2B2, TMX2, YTHDF1, LBR, TBC1D17, HMGXB3, TALDO1, NCOA6, VDAC2, NR0B1, TYRO3, SF3B5, ATP5F1C, CDYL2, LRFN4, VPS13B, OAZ1, ARMC5, AMMECR1L, MTSS2, FCHSD2, KNOP1,
SF3B2, PRDM1, NOP16, FAM193A, RGPD1, TUBB, RBM15B, SRF, FUNDC2, EFTUD2, HNRNPK, NOP10, MRPL18, KIF22, EIF3G, ZDHHC9, R3HCC1, PMPCA, DLX2, RAB32, NTMT1, CAPRIN1, MAP3K5, ARHGEF25, UBE3C,
SNU13, DTYMK, ZNF416, KDELR1, RAD23A, PARD3, HPS6, COPS3, CHURC1-FNTB, ANAPC1, CENPB, TM9SF1, PAPPA, ITGB5, CCDC12, NUP188, UBE2D3, MRPL49, PPME1, KIAA0930, KIRREL1, ERGIC1, NEDD4L, MAML3, NAF1,
FOXF2, CDKAL1, STARD7, ZNF593, CCNQ, GPN2, ALG1, TIPARP, RAB35, MDH2, ACOT9, PITPNM2, LMNB1, MPZL1, AATF, FUT8, CAPN15, RTN4, TPM3, TTLL10, NACC1, ERG, RNF187, GDNF, APEX2,
KTI12, FTSJ1, DOT1L, ARPC4-TTLL3, TRAF4, YRDC, COG2, UBA2, NSUN2, COPZ1, EIF1, TPX2, KPNB1, NME1, PEF1, ZMAT5, NKIRAS2, ARHGEF17, MOV10, DTD1, SNX9, CARS2, NAP1L4, RANBP3, POMT2,
FNBP4, SMIM44, MSRA, RIN3, ADCY8, ANP32B, TMEM109, NONO, RNF103, MCAT, DARS2, VARS1, KCNC4, DCAF11, URM1, PALM, ZNF653, POLR2E, NRN1L, CANT1, GSPT1, HNRNPF, SMURF1, FJX1, RHOC,
LRRC36, VPS26B, SCNN1A, MSANTD3, SACK1D, ZNF335, SLC16A14, AMBRA1, ELP5, NHSL1, CSTF2, NGRN, DPEP3, RANBP1

Study: GSE159893
